Organism: Homo sapiens
Source: Enrichr library LINCS L1000 Ligand Perturbations
Set type: genes differentially expressed after treatment with a ligand
Resource: https://clue.io/

Up-regulated or higher (148):
ADAR APOL1 APOL2 APOL6 AQP3 BEX1 BST2 BTN3A3 C1R C1S CACNA2D2 CASP1 CCND2 CFB CIAPIN1 CMTR1 CXCL1 CXCL10 CXCL11 CXCL8 DDX60 DUSP5 EDNRB EIF2AK2 ETV5
GBP1 GMPR GNAS HCP5 HERC5 HERC6 HLA-C HLA-E HLA-F HLA-G ICAM1 IFI16 IFI27 IFI30 IFI35 IFI44 IFI44L IFI6 IFIH1 IFIT1 IFIT2 IFIT3 IFIT5 IFITM1 IFITM2
IFITM3 IGFBP2 IGL IGLL3P IL6 IRF7 IRF9 ISG15 ISG20 ITM2B KRT6A KRT6B LAMP3 LAP3 LGALS3BP LY6E MAGEA12 MAGEA3 MAPK13 MAPKAPK2 MDK MGP MPO MSLN MX2
NEFL NMI NNMT NUPR1 OAS1 OAS2 OAS3 OASL P3H2 PARP12 PDIA3 PHF11 PLAAT4 PLSCR1 PMAIP1 POLG2 PPIB PSMB8 PSMB9 QPCT RARRES1 RARRES2 RB1 RCBTB2 RHOV
RIGI RSAD2 RTP4 SALL1 SAMD9 SAMHD1 SCARB2 SCD5 SCO2 SERPINA1 SERPING1 SFTPB SFTPD SHFL SLC11A2 SLC15A3 SLC39A8 SOD2 SOX4 SP100 SP110 SQOR STAT1 TAP1 TGIF1
TGM2 THBS2 THEMIS2 TLR3 TLR4 TMEM140 TMX4 TNFSF10 TPBG TRANK1 TRIM14 TRIM21 TRIM22 TRIM38 TYMP UBE2L6 USP18 VPS28 WARS1 XAF1 ZC3HAV1 ZMYM2 ZNF586

Down-regulated or lower (166):
ACTA1, ADGRG6, ADH1B, ADI1, ADIPOQ, AGR2, AKR1C1, AKR1C2, ANK3, ARB2A, ARNT2, ATXN1, BLTP2, CAV2, CDKN1C, CERK, CHST15, CKM, CLDN10, CLDN8, CLEC3B, CNDP2, COCH, COL3A1, COL5A1,
COL8A2, COQ8A, CPT1A, CRIM1, CSDE1, CX3CR1, CXCL12, CYB5A, CYCS, CYTL1, DAB2, DAPK1, DCN, DDC, DKK1, DLD, DLG5, DLGAP5, DNAJC12, DPYSL3, ECI2, EEF1A2, EFNB2, EGR3, ELF3,
ELOVL5, EML1, ENO1, EPHA3, ERG, FABP4, FAM30A, FASN, FBXO21, FEZ2, FLNA, GABRP, GET1, GHR, GNA11, GSTM3, GUCY1A1, GULP1, HNRNPAB, HPGD, HSPA6, HSPB7, ID1, IDH2, ITGAE,
ITGAV, KCNMA1, KDELR3, KIF20A, KIF2C, KRT23, LIMCH1, LOC100272216, LYVE1, MACF1, MACROH2A1, MB, MCUR1, ME1, MGLL, MKI67, MME, MMRN1, MRPS16, MYB, MYBPC1, MYL1, MYL2, MYO6, NACC2,
NAV3, NDUFA6, NDUFB3, NOTCH1, NQO1, NT5DC2, NTRK2, NVL, OLFM1, OXTR, PAPSS2, PDCD4, PDE4DIP, PDGFRA, PDZD8, PECAM1, PER3, PERP, PIP, PLIN1, PLK1, PPBP, PPP2R3C, PRDX1, PRKACB,
PRKAR2B, PRKCA, PROM1, PSD3, PSRC1, QKI, RDX, REEP1, REEP5, ROCK2, RPA3, RTN2, S100P, SAT1, SLC26A2, SLC39A6, SLC9D1, SLN, SMTN, SORBS1, SRPX, SSBP2, SYNE3, SYNM, TGFBR2,
TMC5, TMEM168, TNNI2, TOX3, TRAK2, TRPS1, TTC3, TTC39A, UGDH, USP13, VDAC1, VNN1, VTCN1, XPO7, ZBTB18, ZIC1

Gene list: IFNA-MDAMB231
